CPC006 SKMEL1 6H-pifithrin- ?-10.0
Homo sapiens, Enrichr library LINCS L1000 Chem Pert

Set type: genes differentially expressed after treatment with a drug or compound
Resource: https://clue.io/

Up-regulated or higher (84):
- CLCC1 (chloride channel CLIC like 1)
- HOMER2 (homer scaffold protein 2)
- BSPRY (B-box and SPRY domain containing)
- PRCP (prolylcarboxypeptidase)
- HADHA (hydroxyacyl-CoA dehydrogenase trifunctional multienzyme complex subunit alpha)
- ATG3 (autophagy related 3)
- AURKA (aurora kinase A)
- ADH5 (alcohol dehydrogenase 5 (class III), chi polypeptide)
- AMT (aminomethyltransferase)
- POLD4 (DNA polymerase delta 4, accessory subunit)
- CSF2RA (colony stimulating factor 2 receptor subunit alpha)
- CNTN1 (contactin 1)
- RBM15B (RNA binding motif protein 15B)
- DICER1 (dicer 1, ribonuclease III)
- C11orf71 (chromosome 11 open reading frame 71)
- TMEM258 (transmembrane protein 258)
- BAP1 (BRCA1 associated deubiquitinase 1)
- CD44 (CD44 molecule (IN blood group))
- NUSAP1 (nucleolar and spindle associated protein 1)
- HERC6 (HECT and RLD domain containing E3 ubiquitin protein ligase family member 6)
- NCR3 (natural cytotoxicity triggering receptor 3)
- CHD8 (chromodomain helicase DNA binding protein 8)
- TAF4 (TATA-box binding protein associated factor 4)
- PAGR1 (PAXIP1 associated glutamate rich protein 1)
- ALDH3A1 (aldehyde dehydrogenase 3 family member A1)
- EP300 (EP300 lysine acetyltransferase)
- TOMM70 (translocase of outer mitochondrial membrane 70)
- DPF2 (double PHD fingers 2)
- CENPC (centromere protein C)
- CCDC59 (coiled-coil domain containing 59)
- CGREF1 (cell growth regulator with EF-hand domain 1)
- CCR9 (C-C motif chemokine receptor 9)
- MAP2K2 (mitogen-activated protein kinase kinase 2)
- LAP3 (leucine aminopeptidase 3)
- GOLGA1 (golgin A1)
- ZNF586 (zinc finger protein 586)
- APOE (apolipoprotein E)
- EML3 (EMAP like 3)
- ABHD2 (abhydrolase domain containing 2, acylglycerol lipase)
- CEP104 (centrosomal protein 104)
- ALDH7A1 (aldehyde dehydrogenase 7 family member A1)
- NPBWR2 (neuropeptides B and W receptor 2)
- HEMK1 (HemK methyltransferase 1, mitochondrial release factors N(5)-glutamine)
- DECR2 (2,4-dienoyl-CoA reductase 2)
- GRN (granulin precursor)
- DENR (density regulated re-initiation and release factor)
- ZNF813 (zinc finger protein 813)
- PTK2B (protein tyrosine kinase 2 beta)
- AKAP8L (A-kinase anchoring protein 8 like)
- OGG1 (8-oxoguanine DNA glycosylase)
- AKAP9 (A-kinase anchoring protein 9)
- APEH (acylaminoacyl-peptide hydrolase)
- PHGDH (phosphoglycerate dehydrogenase)
- MELK (maternal embryonic leucine zipper kinase)
- DYNLT1 (dynein light chain Tctex-type 1)
- CACNB1 (calcium voltage-gated channel auxiliary subunit beta 1)
- UTP14A (UTP14A small subunit processome component)
- TBC1D1 (TBC1 domain family member 1)
- LARP1 (La ribonucleoprotein 1, translational regulator)
- HCG4B (HLA complex group 4B)
- HSP90B1 (heat shock protein 90 beta family member 1)
- AQP1 (aquaporin 1 (Colton blood group))
- CASKIN2 (CASK interacting protein 2)
- EPS8 (EGFR pathway substrate 8, signaling adaptor)
- COPZ2 (coat protein complex I subunit zeta 2)
- ARFIP1 (ARF interacting protein 1)
- CLN3 (CLN3 lysosomal/endosomal transmembrane protein, battenin)
- AMZ2 (archaelysin family metallopeptidase 2)
- UBE3B (ubiquitin protein ligase E3B)
- HNF4G (hepatocyte nuclear factor 4 gamma)
- BNC2 (basonuclin zinc finger protein 2)
- TBPL1 (TATA-box binding protein like 1)
- MNAT1 (MNAT1 component of CDK activating kinase)
- DVL1 (dishevelled segment polarity protein 1)
- CCKBR (cholecystokinin B receptor)
- LOXL1 (lysyl oxidase like 1)
- ALDOB (aldolase, fructose-bisphosphate B)
- AURKB (aurora kinase B)
- HSPH1 (heat shock protein family H (Hsp110) member 1)
- NREP (neuronal regeneration related protein)
- CD58 (CD58 molecule)
- ANKRD12 (ankyrin repeat domain 12)
- GPR22 (G protein-coupled receptor 22)
- LOXL3 (lysyl oxidase like 3)

Down-regulated or lower (60):
- ADAM28 (ADAM metallopeptidase domain 28)
- ADD3 (adducin 3)
- AGPAT1 (1-acylglycerol-3-phosphate O-acyltransferase 1)
- AICDA (activation induced cytidine deaminase)
- ALDH6A1 (aldehyde dehydrogenase 6 family member A1)
- ALX3 (ALX homeobox 3)
- AP3S2 (adaptor related protein complex 3 subunit sigma 2)
- APOC4 (apolipoprotein C4)
- ARHGAP33 (Rho GTPase activating protein 33)
- ASCL1 (achaete-scute family bHLH transcription factor 1)
- ASGR2 (asialoglycoprotein receptor 2)
- AUP1 (AUP1 lipid droplet regulating VLDL assembly factor)
- B4GALT1 (beta-1,4-galactosyltransferase 1)
- B4GALT4 (beta-1,4-galactosyltransferase 4)
- B4GALT7 (beta-1,4-galactosyltransferase 7)
- BAD (BCL2 associated agonist of cell death)
- BCAT1 (branched chain amino acid transaminase 1)
- BLOC1S1 (biogenesis of lysosomal organelles complex 1 subunit 1)
- BLVRA (biliverdin reductase A)
- CAPN9 (calpain 9)
- CD163 (CD163 molecule)
- CD3E (CD3 epsilon subunit of T-cell receptor complex)
- CDC5L (cell division cycle 5 like)
- CPNE6 (copine 6)
- CTNNA1 (catenin alpha 1)
- CTTN (cortactin)
- CUL9 (cullin 9)
- ELK1 (ETS transcription factor ELK1)
- EYA2 (EYA transcriptional coactivator and phosphatase 2)
- FFAR2 (free fatty acid receptor 2)
- GDPD5 (glycerophosphodiester phosphodiesterase domain containing 5)
- GNL3L (G protein nucleolar 3 like)
- H2BC8 (H2B clustered histone 8)
- HBB (hemoglobin subunit beta)
- HESX1 (HESX homeobox 1)
- HTR2C (5-hydroxytryptamine receptor 2C)
- HTR3A (5-hydroxytryptamine receptor 3A)
- ID4 (inhibitor of DNA binding 4)
- IREB2 (iron responsive element binding protein 2)
- KCNJ12 (potassium inwardly rectifying channel subfamily J member 12)
- KLHL23 (kelch like family member 23)
- LPAR2 (lysophosphatidic acid receptor 2)
- LSR (lipolysis stimulated lipoprotein receptor)
- NALF2 (NALCN channel auxiliary factor 2)
- NPR2 (natriuretic peptide receptor 2)
- NR3C1 (nuclear receptor subfamily 3 group C member 1)
- OGT (O-linked N-acetylglucosamine (GlcNAc) transferase)
- OR7C1 (olfactory receptor family 7 subfamily C member 1)
- PLEKHH3 (pleckstrin homology, MyTH4 and FERM domain containing H3)
- PPIA (peptidylprolyl isomerase A)
- PPP2R5D (protein phosphatase 2 regulatory subunit B'delta)
- PSMB10 (proteasome 20S subunit beta 10)
- SPAG7 (sperm associated antigen 7)
- SUV39H1 (SUV39H1 histone lysine methyltransferase)
- TALDO1 (transaldolase 1)
- TANC2 (tetratricopeptide repeat, ankyrin repeat and coiled-coil containing 2)
- XPO7 (exportin 7)
- ZNF821 (zinc finger protein 821)
- ZNF83 (zinc finger protein 83)
- ZNF862 (zinc finger protein 862)
